benfotiamine-3931
Homo sapiens, Harmonizome dataset CMAP Signatures of Differentially Expressed Genes for Small Molecules

Set type: small molecule perturbation
Association: gene-small molecule associations by differential expression of gene following small molecule perturbation
Measurement: gene expression by microarray

Increased expression (99):
HOXA11 STS CDK19 NFKBIB FGFBP1 APOBEC3C KLK12 CDC25C CLTA CTF1 DOK2 KCNMB2 CYP27A1 PTGDR2 GPLD1 LIME1 FLOT1 DGCR8 HBB AK1 HLA-DQB1 SAYSD1 CACNB1 CDC42 OCLM
ITGB1 CEACAM7 INHA KEL PIP IFIT1 TRIP6 TBCD C4BPA GPR25 MATN1 PFKFB2 RASGRP2 EYA3 P3H2 NBL1 ST6GALNAC5 VGLL3 POLL VCL CD28 UGT8 TNFRSF25 FCER1G KRT32
TBXT PCLO FN1 IFNA10 FAM66D KRIT1 CRYGC GDPD2 OSBP2 NFKB2 SERPINE1 SLC1A4 SNCAIP CLEC3B TP53TG5 RNASE2 SERHL2 COL1A1 N4BP2L1 LEF1 OLFML2B CD22 SLC30A3 SRRT PAX2
SLC45A2 MTHFR ACTA1 HFE OR10J1 RIMS3 MOGAT2 CEMP1 CDHR1 GRIK4 CD27 TRMO MYOD1 ADGRE2 MFAP5 PCDHB11 CLEC4A INPP5J SNCG ARTN HHAT UCP1 AKAP8L PCBP3

Decreased expression (99):
- CD82 (CD82 molecule)
- ACP3 (acid phosphatase 3)
- TCHH (trichohyalin)
- MAP3K6 (mitogen-activated protein kinase kinase kinase 6)
- GSTM5 (glutathione S-transferase mu 5)
- PSG4 (pregnancy specific beta-1-glycoprotein 4)
- PYHIN1 (pyrin and HIN domain family member 1)
- ZNF442 (zinc finger protein 442)
- ZNF770 (zinc finger protein 770)
- TINF2 (TERF1 interacting nuclear factor 2)
- PLEKHG6 (pleckstrin homology and RhoGEF domain containing G6)
- GIT1 (GIT ArfGAP 1)
- TPCN1 (two pore segment channel 1)
- DHX35 (DEAH-box helicase 35)
- CNKSR1 (connector enhancer of kinase suppressor of Ras 1)
- MX2 (MX dynamin like GTPase 2)
- BTNL3 (butyrophilin like 3)
- FLCN (folliculin)
- BMP10 (bone morphogenetic protein 10)
- C1QB (complement C1q B chain)
- NLGN1 (neuroligin 1)
- WDR33 (WD repeat domain 33)
- CHM (CHM Rab escort protein)
- CCNO (cyclin O)
- IFNA17 (interferon alpha 17)
- HROB (homologous recombination factor with OB-fold)
- ELSPBP1 (epididymal sperm binding protein 1)
- CBX4 (chromobox 4)
- GAST (gastrin)
- DNAJC28 (DnaJ heat shock protein family (Hsp40) member C28)
- MINDY3 (MINDY lysine 48 deubiquitinase 3)
- FAM131A (family with sequence similarity 131 member A)
- CDHR2 (cadherin related family member 2)
- FLJ22184
- CPTP (ceramide-1-phosphate transfer protein)
- PMCHL1 (pro-melanin concentrating hormone like 1 (pseudogene))
- KCNN1 (potassium calcium-activated channel subfamily N member 1)
- RAB3IL1 (RAB3A interacting protein like 1)
- HTR1F (5-hydroxytryptamine receptor 1F)
- HIVEP2 (HIVEP zinc finger 2)
- GSTM2 (glutathione S-transferase mu 2)
- POLH (DNA polymerase eta)
- SPINK5 (serine peptidase inhibitor Kazal type 5)
- H4C5 (H4 clustered histone 5)
- DNAH17 (dynein axonemal heavy chain 17)
- FBXO4 (F-box protein 4)
- SPRR1B (small proline rich protein 1B)
- ADGRE5 (adhesion G protein-coupled receptor E5)
- ANKZF1 (ankyrin repeat and zinc finger peptidyl tRNA hydrolase 1)
- CYP4F11 (cytochrome P450 family 4 subfamily F member 11)
- ATAT1 (alpha tubulin acetyltransferase 1)
- KRI1 (KRI1 homolog)
- ZNF696 (zinc finger protein 696)
- RNF208 (ring finger protein 208)
- DYSF (dysferlin)
- LOC390998
- SLC2A9 (solute carrier family 2 member 9)
- ZNF286A (zinc finger protein 286A)
- ZSWIM1 (zinc finger SWIM-type containing 1)
- MRPL41 (mitochondrial ribosomal protein L41)
- B3GNT3 (UDP-GlcNAc:betaGal beta-1,3-N-acetylglucosaminyltransferase 3)
- CXXC4 (CXXC finger protein 4)
- CFHR4 (complement factor H related 4)
- FHOD1 (formin homology 2 domain containing 1)
- CYP17A1 (cytochrome P450 family 17 subfamily A member 1)
- OCA2 (OCA2 melanosomal transmembrane protein)
- TNFRSF8 (TNF receptor superfamily member 8)
- CD3D (CD3 delta subunit of T-cell receptor complex)
- TWSG1 (twisted gastrulation BMP signaling modulator 1)
- ZNF862 (zinc finger protein 862)
- C19orf73 (chromosome 19 open reading frame 73)
- ZNF682 (zinc finger protein 682)
- NEUROD4 (neuronal differentiation 4)
- DYRK3 (dual specificity tyrosine phosphorylation regulated kinase 3)
- THNSL2 (threonine synthase like 2)
- MC1R (melanocortin 1 receptor)
- BFSP1 (beaded filament structural protein 1)
- NLRX1 (NLR family member X1)
- SERPINB8 (serpin family B member 8)
- HDAC5 (histone deacetylase 5)
- TNKS2 (tankyrase 2)
- DTX2 (deltex E3 ubiquitin ligase 2)
- POPDC3 (popeye domain cAMP effector 3)
- PMEL (premelanosome protein)
- BMP15 (bone morphogenetic protein 15)
- RNF126P1 (ring finger protein 126 pseudogene 1)
- CDON (cell adhesion associated, oncogene regulated)
- NRGN (neurogranin)
- USB1 (U6 snRNA biogenesis phosphodiesterase 1)
- IL15RA (interleukin 15 receptor subunit alpha)
- USP36 (ubiquitin specific peptidase 36)
- MALL (mal, T cell differentiation protein like)
- ALOX15 (arachidonate 15-lipoxygenase)
- AHNAK2 (AHNAK nucleoprotein 2)
- LMNB1 (lamin B1)
- ALPK1 (alpha kinase 1)
- STMN3 (stathmin 3)
- PAX9 (paired box 9)
- RPL10L (ribosomal protein L10 like)
